West Nile Monocyte-Derived Dendritic GSE136342 3
Homo sapiens, Enrichr library RNAseq Automatic GEO Signatures Human

Study: GSE136342
Set type: genes differentially expressed between conditions of a GEO RNA-seq study

Up-regulated or higher (250):
HELZ2, NT5C3A, USPL1, APOL3, HNRNPLL, CNP, TTYH2, USP37, KAT2B, HS3ST3B1, SAMD4A, SLFN12L, RHBDD1, RTP4, ASPHD2, IFI35, RP11-226E21.4, IL15, UQCRFS1P1, DDX60L, BRIP1, GBP1P1, HESX1, AC109486.1, MIGA2,
MX1, BBS7, WASL, BATF2, EIF2AK2, CDADC1, KIAA0753, PLSCR1, UBE2L6, TRPM4, IFIT2, SPMIP4, LILRB3, USP18, PATL1, IRF5, EPSTI1, NOL3, IFIT5, RALGAPA1, AKAP8, GPD2, FXYD6, TRIB2, IFI16,
RP11-61L23.2, DGCR2, DCAF4, ZNF691, TRIM34, ZNF23, OPTN, GBP1, GRIN3A, AKR1C7P, SP110, PARP9, MIA3, CFB, STX12, SSB, FANCL, IFIH1, ITGA4, RIGI, APC, CDC73, TOR1AIP1, PLEKHM3, PARP12,
KPNA1, FLYWCH2, RBM43, RUMY4, BEND3P2, RMI2, DTX3L, IFI44, LARP1B, APPL1, RERE, PML, POLI, TESPA1, SLC25A28, OASL, MCUB, FXYD2, MTM1, SP100, SUPT3H, DISC1, NRF1, PALM2AKAP2, B4GALT4,
SAMD9, CCND3, ENDOV, CDCP1, SMG7, ENDOD1, DENND5A, FAM131A, OAS3, MAF1, GDAP1, SRGAP2B, TNFSF8, SAMD9L, TANK, TRIM21, PHLDA2, LY6E, IFI44L, ZNFX1, SYTL3, RAB39A, IGHM, IGFBP4, THEMIS2,
ANKS1A, NCOA7, WDR76, FAM89B, CENPL, TRIM56, MFN1, PSMC1P1, TAP2, MVB12B, DDX60, TDRD7, PARP11, DHX9, TRIM5, DDO, NFKBIZ, RNF213, ZNF260, TRIM38, IL4I1, IFIT1, AIM2, CMPK2, FBXO7,
SLC68A1, ISG20, TBCEL, CXCL10, MVB12A, XAF1, RABGAP1L, MYD88, GBP4, GPHRA, LPCAT1, JAK3, AP5B1, ARHGEF11, APOBEC3F, IFIT3, YY1AP1, MCOLN2, PHKA2, IER2, SFT2D2, XRN1, LMBR1, NBN, FAABTP,
NMI, GVINP1, HERC6, KLHL9, CD200, IRF9, DHX58, AP5Z1, ZNF200, STAT1, IFI6, DOCK8, ISG15, NUB1, TCN2, DUXAP9, SPATA2, ELL3, FAM177A1, PPM1K, NIBAN1, IL2RA, TLDC2, CYB561, AIDA,
ACSM5, ADAR, SPSB1, ATF7, PHF3, ELAC2, PARP14, PSMB9, PEX26, POLA2, ZNF266, RUMY1, GPR132, AUTS2, SMIM11, SOBP, APOL1, UNC93B1, FADD, ZBTB2, RSAD2, TNFSF10, TYMP, TMEM94, TMEM150B,
IRF1, BAZ2A, AGPAT3, PNPT1, PTCD2, ARHGAP27, GBP5, CSF3R, HDX, ARHGEF3, CFLAR, DNAAF1, TRIM22, ACVR1B, GIMAP5, AKAP7, TUFT1, OAS2, MBD6, CYB561D1, MX2, PLAGL1, RBMS2, SHFL, RHEX

Down-regulated or lower (250):
ABCB4 AC009950.1 AC025335.1 ACOT8 ACP1 ADK ADNP AGK AKR1C3 ALKBH5 AP4M1 APIP ARHGAP11B ARL2BP ARMCX7P ARMH4 ATP5MC1 ATP5PB B4GALT3 B4GALT7 BCAS2 BIVM BLMH BORCS7 BRI3BP
C9orf85 CACYBP CAPN7 CCDC90B CCNY CDC40 CDKN2AIP CENPBD2P CENPW CEP41 CEP57 CHDH COA7 COMMD3-BMI1 COQ4 COQ9 COX18 CPSF1 CRKL CRYZL1 CTC-359D24.3 DCDC2 DCLRE1A DEDD2 DHRS12
DHX34 DKC1 DNAJB9 DUS4L DYNC2LI1 E2F5 ECHDC3 EHHADH EIF1AD EIF4B EPC2 ERCC8 EXOSC4 FADS1 FBXW11 FCF1P2 FEM1A FGD5 FOXK2 FRRS1 GALNT4 GGH GIT2 GPR153 GRK2
GZF1 H2AZ1 HAUS8 HHEX HILPDA HLTF HMGB1P5 HOMER2 HSD17B7P2 HYLS1 IFI27L1 IFT46 IL16 IL22RA2 INIP ISY1-RAB43 IWS1 JADE1 KAT6B KBTBD7 KCTD5 KCTD6 KIAA1143 KIF9 KLHDC1
KLHL8 LAYN LCAT LDHB LDHD LRRC23 LRRC37BP1 LYRM1 LZIC MAGED1 MAP3K3 MAP4K4 MAP7D3 MBIP METTL13 MLF1 MLXIP MORF4L1 MORF4L2 MRFAP1L1 MRPL33 MRPS27 MRPS33 MRS2 MSH2
MTFMT MTIF3 NAALADL1 NADK2 NOP14 NPHP3 NUDT7 OAZ3 OSGEPL1 OXA1L PARP3 PCM1 PDCD7 PDGFC PDXP PHAX PHF20 PHF20L1 PHKG2 PHLPP1 PINLYP POLR1C POP5 PPM1A PPM1L
PPP1R14C PPP1R7 PRCC PSIP1 PTCD3 PTEN PUDP PYGO2 RAB11FIP1P1 RAB34 RABGEF1 RABL6 RALGPS2 RAMAC RCOR1 RHOT1 RIPOR1 RNF111 RP11-382A20.3 RPAIN RPF1 RPGR RPL7L1 RUNDC1 RUVBL2
RWDD1 RWDD4 S1PR1 SC5D SDHAF2 SENP5 SEPTIN7P2 SETD1A SGMS2 SIK2 SLBP SLC35E1 SLC35E2B SLC5A2 SLC67A1-AS SLC9A6 SLX4IP SMIM8 SMPDL3A SMYD4 SOX4 SPATA7 SPDL1 SRP9 STRADB
STRN3 STUB1 SUMO3 SUPT7L SYNRG TAF11 TBC1D24 TCF3 TGFBR2 THEM4 TIMM21 TIMMDC1 TMEM130 TMEM150A TMEM185A TMEM185B TMEM214 TMEM216 TMEM223 TMEM41B TMEM52B TOMM40L TRAPPC12 TRIAP1 TSC22D1
UBBP4 UBE2E3 UBXN8 UNC119 UNK USP7 UTP11 VSIG10 WIPI2 WRAP53 WWP1 YPEL2 YTHDC1 YTHDF2 ZFP62 ZNF10 ZNF2 ZNF222 ZNF252P ZNF256 ZNF271P ZNF304 ZNF546 ZNF738 ZNF844
